GW-8510-7062
Homo sapiens, Harmonizome dataset CMAP Signatures of Differentially Expressed Genes for Small Molecules

Set type: small molecule perturbation
Association: gene-small molecule associations by differential expression of gene following small molecule perturbation
Measurement: gene expression by microarray

Increased expression (99):
ACTG2, ALDH1A3, AQP3, ARHGDIA, ASB9, ATP11A, B9D1, BTN2A3P, CA4, CAMK2G, CCDC88C, CD320, CLCN7, COL5A1, COL6A1, COMT, CSF1, CST6, CYP1A1, CYP1B1, DIO2, ECPAS, ERAP1, FARP1, FER1L4,
FSCN1, GDPD5, GLB1L, GM2A, GPC1, GPX1, GRK2, H2AC17, HBS1L, HIGD2A, HLA-DQB1, HMGCS1, HTR1F, IER3, IQSEC2, KCNAB1, KCNAB2, KIF1A, KLF6, LAMP1, LSM4, LYRM9, MAPK11, MCFD2, MDM2,
MMP25, MSMB, MT1E, NF1, OAS3, OGFOD3, OLFML3, PARVA, PDLIM5, PDLIM7, PODNL1, PPP1R9A, PPP2R1B, PPP2R5B, PSG1, PSMD11, RMND5B, RPL23, RPL23AP32, RPLP2, RPS28, RSL1D1, S100A11, S100A6, SBNO1,
SEMA3B, SLC25A23, SLC48A1, SLC4A7, SLC7A1, SLC7A8, SPG21, SRPX, SSX3, SYMPK, TCF3, TFF3, TH, TLN2, TM7SF3, TNFSF13, TP53I11, TPSG1, TUBA3D, USP5, VEGFB, WDTC1, WWOX, ZMIZ2

Decreased expression (100):
- FRAT2 (FRAT regulator of Wnt signaling pathway 2)
- ZBTB3 (zinc finger and BTB domain containing 3)
- HILPDA (hypoxia inducible lipid droplet associated)
- SMG8 (SMG8 nonsense mediated mRNA decay factor)
- CDCA4 (cell division cycle associated 4)
- BRINP3 (BMP/retinoic acid inducible neural specific 3)
- HERPUD1 (homocysteine inducible ER protein with ubiquitin like domain 1)
- NDC80 (NDC80 kinetochore complex component)
- E2F6 (E2F transcription factor 6)
- IRS1 (insulin receptor substrate 1)
- TSKU (tsukushi, small leucine rich proteoglycan)
- ING3 (inhibitor of growth family member 3)
- BAMBI (BMP and activin membrane bound inhibitor)
- PLK2 (polo like kinase 2)
- SPECC1L (sperm antigen with calponin homology and coiled-coil domains 1 like)
- ZNF322P1 (zinc finger protein 322 pseudogene 1)
- ARHGAP12 (Rho GTPase activating protein 12)
- KIF20B (kinesin family member 20B)
- TOPORS (TOP1 binding arginine/serine rich protein, E3 ubiquitin ligase)
- PNRC2 (proline rich nuclear receptor coactivator 2)
- ZC3H4 (zinc finger CCCH-type containing 4)
- WDR5B (WD repeat domain 5B)
- IMP3 (IMP U3 small nucleolar ribonucleoprotein 3)
- AMIGO2 (adhesion molecule with Ig like domain 2)
- CASP8AP2 (caspase 8 associated protein 2)
- RESF1 (retroelement silencing factor 1)
- PPAN (peter pan homolog)
- DNAJB1 (DnaJ heat shock protein family (Hsp40) member B1)
- CEBPB (CCAAT enhancer binding protein beta)
- CYREN (cell cycle regulator of NHEJ)
- ANKRD49 (ankyrin repeat domain 49)
- RANBP6 (RAN binding protein 6)
- ZNF443 (zinc finger protein 443)
- EGR3 (early growth response 3)
- CSTF1 (cleavage stimulation factor subunit 1)
- PRR15L (proline rich 15 like)
- RIOX1 (ribosomal oxygenase 1)
- HJURP (Holliday junction recognition protein)
- LEMD3 (LEM domain containing 3)
- FEM1C (fem-1 homolog C)
- FADD (Fas associated via death domain)
- XBP1 (X-box binding protein 1)
- DOLK (dolichol kinase)
- PALB2 (partner and localizer of BRCA2)
- ZBTB10 (zinc finger and BTB domain containing 10)
- FANCF (FA complementation group F)
- TGIF1 (TGFB induced factor homeobox 1)
- B3GNT2 (UDP-GlcNAc:betaGal beta-1,3-N-acetylglucosaminyltransferase 2)
- ZCCHC10 (zinc finger CCHC-type containing 10)
- MRM3 (mitochondrial rRNA methyltransferase 3)
- PPP1R8 (protein phosphatase 1 regulatory subunit 8)
- ZNF217 (zinc finger protein 217)
- PNRC1 (proline rich nuclear receptor coactivator 1)
- FBXO5 (F-box protein 5)
- TSPYL5 (TSPY like 5)
- CLK1 (CDC like kinase 1)
- ARMCX5 (armadillo repeat containing X-linked 5)
- ADNP (activity dependent neuroprotector homeobox)
- CDKN1B (cyclin dependent kinase inhibitor 1B)
- ARID5B (AT-rich interaction domain 5B)
- MSL2 (MSL complex subunit 2)
- TAF5 (TATA-box binding protein associated factor 5)
- ZIC1 (Zic family zinc finger 1)
- ZNF107 (zinc finger protein 107)
- CITED2 (Cbp/p300 interacting transactivator with ED-rich tail 2)
- TYW2 (tRNA wybutosine-synthesizing protein 2)
- ERCC6L (ERCC excision repair 6 like DNA helicase)
- SLC38A2 (solute carrier family 38 member 2)
- METTL18 (methyltransferase 18, RPL3 N3(tau)-histidine)
- VANGL1 (VANGL planar cell polarity protein 1)
- NPY1R (neuropeptide Y receptor Y1)
- CHST15 (carbohydrate sulfotransferase 15)
- EFNA4 (ephrin A4)
- GCC1 (GRIP and coiled-coil domain containing 1)
- ZBED5 (zinc finger BED-type containing 5)
- CENPE (centromere protein E)
- TBCC (tubulin folding cofactor C)
- IRX5 (iroquois homeobox 5)
- DNAAF2 (dynein axonemal assembly factor 2)
- RPP38 (ribonuclease P/MRP subunit p38)
- ZNF146 (zinc finger protein 146)
- TMEM131L (transmembrane 131 like)
- KRCC1 (lysine rich coiled-coil 1)
- KIF16B (kinesin family member 16B)
- NKAPD1 (NKAP domain containing 1)
- TRIB1 (tribbles pseudokinase 1)
- MGA (MAX dimerization protein MGA)
- LRIF1 (ligand dependent nuclear receptor interacting factor 1)
- FOXD1 (forkhead box D1)
- RDH14 (retinol dehydrogenase 14)
- GPATCH1 (G-patch domain containing 1)
- JMJD1C (jumonji domain containing 1C)
- DCLRE1B (DNA cross-link repair 1B)
- DKK1 (dickkopf Wnt signaling pathway inhibitor 1)
- CHD1 (chromodomain helicase DNA binding protein 1)
- ZCCHC8 (zinc finger CCHC-type containing 8)
- EFNA1 (ephrin A1)
- ASPM (assembly factor for spindle microtubules)
- MRTFB (myocardin related transcription factor B)
- PPP1R10 (protein phosphatase 1 regulatory subunit 10)
